Gene list: BRD-K42145213
Species: Homo sapiens
Database: Harmonizome dataset LINCS L1000 CMAP Chemical Perturbation Consensus Signatures
Set type: small molecule perturbation
Association: gene-small molecule associations by differential expression of gene following small molecule perturbation
Measurement: gene expression by L1000 assay

Increased expression (257):
ATF5, MSRA, LGMN, SLC22A6, USP2, CD320, XPNPEP2, SLC12A3, PAH, NPHS2, PARP8, SH3GL2, BHMT2, TTC28, APOM, PKIG, MYO16, CIAPIN1, ADGRA3, SLC5A2, RNPS1, SFN, SNRPF, GUCY2F, EPHB4,
DDIT3, CYP4A11, TYRP1, GM2A, LITAF, FBLN5, HAO2, SHBG, GNG11, PBLD, PI3, NELL1, ALDOB, FOXF1, AKR7A2, ST8SIA3, SNU13, CANT1, PGLYRP1, GPR85, CRISP3, SLC16A6, FMO1, TRPV5, LYZL6,
CXCL1, SCAND1, A2M, MCF2, MMP8, SERPINB4, SOD3, URB1, NOP14, ALDH4A1, SLC13A1, SLC66A2, SOCS6, KIAA0319L, OLFM4, GPM6B, TNN, KLF7, ABCC6, MAEA, ADCYAP1, FHIT, CXCR2, MGST2, KLRB1,
PTH1R, PSME3IP1, SALL1, SLCO2B1, VPS9D1, ZNF512B, KIFC3, SATB2, IFIT2, DIO2, C1R, RGL1, NPTX1, TGFB1I1, FSTL1, ALDH8A1, COPS7A, C1S, PHF24, ZC3H12A, GLYAT, PTPRD, P2RY13, SLC5A12, IL33,
G6PC1, DEFA4, ARPC5L, MT1F, USP29, ADM2, CEBPD, FOXF2, RAP2B, THSD4, SLCO4C1, TNMD, SLC7A2, SIGLEC1, TP53TG1, ADAT1, SLC47A1, PDE3A, SNX4, AFM, AGRN, DUOX2, DPYS, GBA3, CRTAP,
SLC22A8, PLEKHJ1, CXCL6, BMP2K, HMCES, SLC22A2, ITIH2, RHOB, KL, FAM193A, COX7C, KHDRBS3, OGDHL, CARD9, LILRA2, CERK, WFDC1, CORO2B, KERA, VAMP8, AKAP3, EMID1, NALF1, SPRY2, CEACAM8,
SLC2A4, PLEKHA5, SLC7A9, CUBN, TRIO, ERGIC3, ANXA3, PARK7, SLC12A1, BPI, CXCL8, SEMA3A, RND3, PTRH2, GMEB2, C6orf47, CHML, NYX, ATP5MJ, GGTLC1, PKDREJ, SUB1, PUM3, SATB1, GGT1,
TEX41, BMP5, STX6, PAPOLG, ALPL, MYOZ3, SF3A3, CPM, NLGN1, ABCB1, FBP1, UMOD, ANKRD11, KARS1, NDN, MT1G, ETV1, ARSB, IL1RN, INHA, IDI2-AS1, HGFAC, DALRD3, CASP1, ICOSLG,
PPIA, GRIN2B, PYROXD1, SNCA, CRYAA, RGS12, ENTPD1, BASP1, OLIG2, SHLD2, SLC25A37, ZER1, HOXD13, HSPA1A, CCT6B, TACR1, LMO2, NR5A1, SLC75A1, CAPN3, CD163, MGLL, ICE1, MTARC1, PACSIN3,
PPL, GPR176, PHC2, PFN1, LDB2, BHMT, C1orf54, S100A12, BMP2, TOPBP1, HIC1, H4C1, NRIP2, NPAT, SLCO2A1, NINJ2, SLC16A2, SOWAHC, HPD, SHOX2, CSRP1, TRPM3, CHRDL1, IL18BP, IQGAP2,
LHFPL6, MYEF2, ZNF154, GRM1, IL7R, PROZ, ALB

Decreased expression (227):
GLRX, LRPAP1, HOXD10, AOPEP, RPS3A, IGFBP3, FAU, ATP1B1, NUCB2, ECH1, H2BC5, ST6GALNAC4, MRPL12, MAB21L2, TMED10, NBR1, ANKZF1, PRSS12, PDE6G, RPS6, ANGPT2, KLHL1, RUVBL1, ZIM2, H2BC9,
PRR14, HOXB9, TMEM74B, PYCR1, SYBU, PLEKHS1, SPAG8, HTR1E, RHBG, RPS15A, GJA8, NTSR1, TBX10, EZH1, SMAD9, MED12, HCP5, STX10, PDCD2, GFI1, TBX19, UNC119B, AMBN, INSL5, HAND1,
RBPJL, IL22RA1, YJU2B, IL4, CYP4F12, SRPK3, SMARCD2, CLK2, FDFT1, TYK2, L3MBTL1, ATXN1, EIF4G2, IL3RA, PSG2, ZDHHC8BP, C11orf16, HOXC6, NUP160, GATA4, PRKAG2, LINC01260, TNNI3, ZFP37, UCK2,
HAPLN1, SLC5A7, EGLN3, AUP1, ILK, PPIEL, PNLIPRP2, CAPRIN1, PHOX2B, NOD2, SERTAD2, PTPRF, ALDH18A1, RPS9, RIMBP2, RIMS3, DAG1, POF1B, FABP6, ALOXE3, HNRNPC, CR2, RFX2, AEBP1, HOXC8,
TRPV2, REC8, MGAT3, DEPP1, ULK1, SIT1, LPO, PIAS3, FBXO42, EPHB6, PSMB5, DNAAF11, RPLP0, GADD45G, RAB11FIP1, HTATSF1, UFC1, CALU, RNH1, HTRA2, LRRC37A3, TGM5, PRPF39, ADA, TIAL1,
PREP, GRAP2, CACNB1, MAVS, MTERF4, KLHL27, NSF, PRB1, POU3F4, FAF1, STEAP3, NCAPD2, TACR2, RPS13, ZNF83, FOCAD, HOXC4, ITGA5, OR1A1, SNAI1, NSFL1C, PYY, NLRP2, CDK2, SLC66A1,
TDRD1, PKNOX2, HPS5, ZDHHC13, TMED9, TWSG1, IGSF3, MATN1, HLA-F, CSNK2A2, EXD2, CHRNA3, UBE2A, GUCA2B, MYCN, CR1, VIPR2, GRAMD2B, ZNF606, IL2, MXI1, VPS26A, PSMB3, XRCC3, FKBP4,
PTGES3, AMHR2, CSNK2A1, MLEC, PTTG1IP, PSMD8, CLK3, PTPN14, CCT3, TMPRSS4, TTLL3, ATF6B, PMCH, TACR3, YWHAQ, PIP5K1A, BCL9, HYAL4, TRAF4, MIEF1, EFNA4, TOM1L2, PIDD1, MYCNOS, ADRB3,
GALT, CBX1, PRPH, PSMC4, TESK1, PROP1, KCNK5, ZNF79, ABCD3, COPB2, TRPM6, GRK2, P2RX3, KPNA3, GREB1L, HSD17B3, TAF12, MYH6, IBSP, CDSN, ZSCAN5A, RUNDC3A, PRCC, HTR5A, SYNE3,
TMBIM1, GNPAT
